Gene list: ADIPOR2
Species: Homo sapiens
Database: Harmonizome dataset LINCS L1000 CMAP CRISPR Knockout Consensus Signatures
Description: adiponectin receptor 2. The adiponectin receptors, ADIPOR1 (MIM 607945) and ADIPOR2, serve as receptors for globular and full-length adiponectin (MIM 605441) and mediate increased AMPK (see MIM 602739) and PPAR-alpha (PPARA; MIM 170998) ligand activities, as well as fatty acid oxidation and glucose uptake by adiponectin (Yamauchi et al., 2003 [PubMed 12802337]).[supplied by OMIM, Mar 2008] (NCBI Entrez Gene Database, 79602)
Link: https://ncbi.nlm.nih.gov/gene/79602
Set type: gene perturbation
Association: gene-gene associations by differential expression of gene A following perturbation of gene B
Measurement: gene expression by L1000 assay

Increased expression (249):
HSPB1, HSPA1A, HERPUD1, CLEC2B, SLPI, SERPINB2, H1-2, HSPA6, VAMP8, RTN2, CRYAB, HMGCS1, LPAR6, ZBED2, CHIC2, MB, SMPDL3A, AKR1C3, GALNT1, ATF3, ALDH1A1, H2AC6, PPP1R15A, S100A9, CYB5A,
HSPB8, DNAJB9, TNFSF10, CSTA, RND3, TM4SF1, CAMK2N1, CCNG2, F2RL1, VCAM1, MIR22HG, SLC2A5, S100P, CXCL10, GADD45A, GPX3, SIK1, HTRA1, CXCL13, ID3, KRT23, NRCAM, LXN, CD55, EVI2A,
C1QA, EGR1, GPRC5A, LTF, ADAMDEC1, KYNU, EFEMP1, TXNL1, SGCE, CKS2, CCN2, SNX7, SLN, MYOT, TTN, PLOD2, KRT7, MT1F, ADIRF, SKAP2, CST6, GOLT1B, GNG11, STX7, FABP4,
FTH1, MAFF, S100A8, RGCC, MT1E, PARP12, HPGDS, GTF2B, CTSH, CKM, CD69, HMGCS2, IFI27, MCTP1, SLC38A1, FN1, BBOX1, TNNT1, AKAP9, DPP4, PEG10, COMMD3, FABP5, C1QB, GPX1,
MALL, SERPINB1, KRT14, ATP6V1D, APOC1, SPARCL1, VSIG4, SLC1A3, BAD, PYCARD, DCK, MT1G, SH3TC1, SULT1C2, DNAJC15, IFT20, ISG20, RBM47, H2AC8, LRRC1, TMEM126B, IL18, MYL1, SNX3, CAPZA2,
DDIT3, HDAC9, CRCT1, NUPR1, CD9, TNNI2, TPSAB1, APOBEC3B, LAMTOR3, LY96, DNAJB4, TIPARP, INHBB, AKR1B10, IDI1, ACTA1, CD59, RALA, FST, PLK2, ASS1, CD86, EREG, AHR, DHRS2,
CD36, LYPD3, TXNDC9, SOD2, CA12, H2BC5, MT1M, SAT1, PLA2G2A, PSMC6, TSPAN13, SAMSN1, SPATS2L, LRRC17, BSG, CXCL11, FGFBP1, SH3BGR, WTAP, RFTN1, ATP6V1C1, SFN, MCTS1, TFEC, COX17,
HBP1, AIM2, JCHAIN, VAMP5, ETHE1, ATP5F1C, OPN3, NUAK1, CIAO2B, AKR1C1, GUCY1A1, LCN2, MGST3, NEDD9, CYB5R1, KLHL24, NDUFB3, COMMD8, MYBPC1, XIC, LYN, BMP2, CA4, CRYBG1, EIF5,
RNF128, ZNF395, PSCA, PERP, AMDHD2, NUDT9, EFNA1, UPP1, PON3, KLHL41, DES, APOBEC3G, GLIPR1, UBE3B, SSR4, CRIPT, RGS2, TNNC2, FGGY, HOPX, STX8, RABAC1, JUNB, MOSPD1, MGST2,
SVIL, STAB1, MT1X, KCTD12, DUSP11, KRT5, CXCL2, MRPL13, ST3GAL5, CLCA4, LAMTOR5, EAF2, SAR1B, CD163, FOSB, DYNLT1, DSC2, S100A2, IL32, SGK1, NDUFB5, NNMT, IFRD1, TYMP

Decreased expression (250):
ADO, SPRED2, GNAS, MMP1, NTS, PCDH9, SSBP2, AUTS2, PTCH1, SORD, RPS4Y1, TXLNA, ACAT2, PNMA8A, ALDH1A2, TUBB2B, CLEC11A, NID1, PDGFRA, PSAT1, SMARCA1, STAT3, CBR3, ALDH5A1, XPO7,
HOXC6, MAGED1, MMP3, MSN, BTBD3, FUS, PRKCB, CD99, ZDHHC11, EIF1AY, JPT2, NME4, CARMIL1, OLFM1, GPM6A, ACTA2, UCHL1, MMP12, SLCO1B3, ATP1A1, MYH10, PRKCA, COL6A1, KDM5D, LIG1,
ATF5, TSPYL5, RBBP4, PRDX2, ZNF274, COLEC12, ETV5, TUBB2A, SUCLG2, STT3A, BSCL2, CBX5, CEACAM5, MYBL1, CYFIP2, SERPINE2, HNRNPA2B1, NFATC3, MARCKSL1, RRAGA, B3GNT1, ELP1, COL9A3, HLA-DRA, VCL,
HLA-DPA1, FEZ1, NUCKS1, NKX2-2, PROM1, DPYSL3, NLGN4X, KANK2, HNRNPA0, HBB, TRIB2, CADPS2, ICMT, TMC5, TMEM255A, AKAP7, GRIA2, PRAME, EHD3, GSTP1, GAS1, ANXA6, GREB1, ATP10B, SFRP1,
ZW10, DDB2, COL3A1, SPARC, CPSF1, DEFB1, CCND1, NASP, PIK3R1, CASP2, HDAC1, TRIP13, RAB40B, GLDC, GALNT11, HNRNPA3, LAMP3, SEMA4C, CCNF, ELAVL1, TNC, TMX4, CYP1A2, MUC16, NCAPD3,
SRSF1, TBL1X, PRKDC, LEF1, SUPT16H, HNRNPA1, BEX1, MSX1, ALDOC, FGFR1, METRN, FGFR3, BCHE, DDX3Y, CSAD, PCOLCE, SLC25A15, MTHFD1, NES, CTPS1, DHRS11, DDHD2, CYP26A1, VCP, CHST2,
CD81, GOLM1, PSD3, SELENOP, CARM1, OGDHL, PCYOX1L, OXTR, TRIM28, KHSRP, EPRS1, PABPC4, LMNB1, NQO2, FKBP10, HDAC6, RNPS1, SEMA5A, POSTN, BRD2, CHAC1, KIFC1, WDTC1, ARHGEF40, FAM3C,
FNBP1, LRIG1, PAPSS1, TRIM44, YLPM1, LSM5, ARID1A, HAL, GRAMD1C, EIF4H, ITM2A, CNTNAP2, FMO2, ENO2, ASF1B, SMARCD2, OAT, IRX5, SLC37A4, KCND3, PSMD11, SMARCC2, IGFBP2, BLMH, SRSF4,
HEATR1, LHFPL6, PDIA3, ADAM19, PBX1, RUSC1, CNIH3, SEC16A, SHCBP1, HLA-DRB1, ELOVL2, CYP2B6, LPIN2, DPY19L1, TCFL5, IL13RA2, ZNF512B, B4GALT2, FKTN, LY6E, CHTOP, SEMA4D, TWSG1, ITGA4, RPS6KA2,
SPRY4, IQCE, ASAP1, SLC2A3, TNPO2, ACOT7, TUBB4B, LGR5, NUP188, NPM3, SORL1, ADCY3, SNX1, NUCLEOLIN, TFDP1, HIP1, CIT, ATXN7L3B, SIGMAR1, IL2RG, ADAMTS3, NRN1, MOXD1, SRPX, SMARCA2
